# Tet1 Tumour Suppressor Bladder GSE137646 1

Organism: Mus musculus
Source: Enrichr library RNAseq Automatic GEO Signatures Mouse
Set type: genes differentially expressed between conditions of a GEO RNA-seq study

Up-regulated or higher (250):
Chd7, Id3, Homez, Fermt3, Efemp1, Podxl, Wdr4, Crim1, Ranbp9, Dnajb11, Tagln3, Sh3pxd2a, Elovl5, Sqle, Macroh2a3, Coro1a, Bcor, Phlda2, Pxn, Tcp1, Gclm, Tenm3, Idh2, Ddx27, Rrp12,
Gm2423, Rpl27a, Dnaja1, Col6a3, Dnaja2, Nxt2, Gm15937, Oxtr, Anxa8, Rfk, Hcls1, Fez2, Krt82, Fkbp4, Ube2s, Kcp, Hivep3, Igfbp5, Fzd8, Scarf1, Ptgs2, Hsp90aa1, Nherf2, Nectin1, Prim1,
Foxd1, Ywhaq-ps3, Dpysl3, Reln, Slc7a5, Fam131a, Wdr1, Fes, Msx1, S1pr3, Grpr, Tubb2b, Foxf1, Ccn2, Atf5, Odf2, Krt86, Grk6, Dkk1, Dkc1, Gm9436, Adgrl2, Fbxo22, Hoxc10, Rasl10b,
Ric8a, Pkp4, Gm15604, Vcl, Plpp7, Krt17, Ahsa1, Pde4a, Ncaph2, Hmgcs1, Gm13140, Utp4, Ccnd3, Akap8l, Riok1, Hsph1, Slc20a1, Krt81, Fbln1, Borcs7, G6pdx, Snx10, Fads2, Lsg1, Asphd1,
Smarcd2, Plxna2, Tgfbi, Ccdc50, Actg-ps1, Tnpo1, Tspan13, Cct2, Hspa8, Ctsh, Gm37348, Tgfb2, Cp, Gdi1, Ulk2, Mb21d2, Acat2, Mthfd2, Fbxl16, Mok, Col1a1, Cldn11, Glul, Ccbe1, Myl12a,
Ap3m1, Csrp1, Stip1, Coxfa4l3, Itgb4, Actg2, Tpm1, Cyp51, RP23-457I3.2, Rpp25, Thbs2, Med24, Gm9826, Abcd1, Col5a2, Tcf7, Angptl2, Timm17a, Rhob, Hic1, Trpc3, Pdlim5, Tgm2, Akt1, Ifrd1,
Rbp4, Coch, Serinc2, Smap2, Tpm4, Tet1, Ndufb9, C1ql1, Nmd3, Col6a1, Tmem201, Dnajb1, Gm6180, Nudc, Gpx7, Hars1, Thbs1, Osbpl3, Iffo2, Trpc4, Nsmf, Kremen1, Pdia4, Mitf, Myof,
Scn5a, Osgin1, Jmjd6, Fbxo2, Dock2, Frmd3, Stoml2, Loxl4, Zpr1, Kynu, Hspa2, Sap18, Hhex, Dnaja4, Hltf, Gm42464, Rps6ka3, Hspe1-ps4, Lonrf3, Ctps1, Dio2, Aldh1l2, Trim16, Lrch4, Mtcl1,
Hspa4, Slc38a5, Rhobtb3, Unc13d, Aplp1, Chuk, Gm8337, Gtpbp4, Ccm2, Jag1, Mrc2, Srpra, Snx8, Taldo1, Ajap1, Itgbl1, Fbn1, Azin1, Tagln, Klhl21, Lamc2, Cib2, Frmpd4, Samd14, Nop56,
Cavin3, Cald1, Gata2, Nptx1, Gm13437, Nos3, Fst, Chordc1, Pclo, Nop2, AI846148, S100a4, Gpc1, Cct3, Sipa1l1, Eef1b2, S1pr1, Plod1, Gm7823, Rbm24, Mrps30, Snca, Btg3, Krt14, Lcp1

Down-regulated or lower (250):
Nfib, Zeb2, H1f0, Zfhx4, Mgll, Mllt3, Sirpa, Sat1, Gm7776, Hmgb2, Basp1, Dhrs13, Ccng2, Pnpla8, Has3, Irf1, Rpl10l, Gm9687, Atl1, Gm11225, Gm4613, Gm27225, Lox, Gm28594, Gm14676,
Ablim3, Ptpn5, Wnk4, Ugcg, Bicc1, Tsc22d1, Serpinb2, Gm11951, Lgr4, Vldlr, Gse1, Zfhx3, Dhx40, Slc25a36, Sytl2, Dnajb2, Pgk1-rs7, Lrp1, Gm16439, Naprt, Gm11223, Ccdc80, Tacstd2, Bach1, Gys1,
Rin2, Elfn2, C1qtnf1, Marcks, Pfkl, Rb1cc1, Tmem178b, Dlg4, Gm11814, Pabpc1, Srp9, Gm11488, Cbx4, Nlgn2, Tfap2a, Bhlhe41, Pdgfa, Gm5963, Zdbf2, Apbb2, Ralgds, Obsl1, Cav1, Lgmn, Thoc6,
Zc3h12c, Fem1c, Trank1, Egln1, Phf21a, Pde4dip, Mnt, Kat6b, Agrn, Spata20, B4galt5, Spag4, Mtss1, Arf6, Zfp827, Jade2, Stc2, Speg, Tbc1d9, Arhgef40, Cxxc5, Dyrk1b, Epsti1, C1rb, Zfp36l1,
Mme, Kmt2e, Dnajb6-ps, Atp2b1, Wnt3, Gm15896, Fn1, Col17a1, Hbp1, Cacna1s, Tanc2, Tnfaip2, Gm12138, Nfia, Nrep, Slc2a3, Sdc4, Pkp3, Sirpb1a, Bmper, Fkbp1a, Maneal, Celsr2, Pcdhgc3, Ttyh3,
Plod2, Adap1, Ddit4, Nfatc4, Ogt, 1700025G04Rik, Pfkfb4, Gm29228, Slc16a3, Eef1a2, Met, mt-Nd6, Dmtn, Vim, Lzts2, Chrdl1, Pcdh1, Gm14681, Herpud1, Ak4, Bnc2, Cert1, Ankzf1, Shisa5, Tmem40,
Zfand6, Nr2f2, Myo1b, Sox12, Samhd1, Nckipsd, Hmgn2, Wtap, Gm15936, Wsb1, Apln, Gm15427, Mov10, Ehf, Bnip3l-ps, Hexim1, Slco4a1, Prkag2, Vegfa, Arl4c, Hk2, Bnip3l, Ldha-ps, Gltp, Atp2b4,
Pnrc1, Smox, Hoxa3, Rpl28, Cask, Nsfl1c, Syngr2, Rpl10-ps6, Arrdc3, Tmod1, Marchf9, Hmga2, Slc2a1, Irf2bp2, Slc22a4, Maml2, Slc6a8, Stat6, Chd6, Cacna2d3, Ifi35, Itm2b, Kcnn4, Mxi1, Krt83,
Txnip, Btg1, Mif-ps6, Rpl36-ps2, Bckdk, Fam20c, Sirpb1b, Saa3, Eno2, Serpine1, Kdm2b, Fads3, Meltf, Adamts12, Myo10, Cdh24, Stmn1, Nampt, Errfi1, Prdm8, Ube2e1, B4galnt4, Hps3, Fez1, Kdm5b,
Cited2, Nucks1, Sod2, Lrfn4, Cebpb, Ubtd2, Pofut4, Cnot8, Rps25, Gdpd5, Plxnb3, Sqor, Hmga1, Panx2, Zfp292, Celsr1, P4ha1, Gm12015, Hdgf, Gata6, Pik3cg, Prss23, Pip5k1a, Rras2, Npm1

Study: GSE137646
